Organism: Homo sapiens
Source: Enrichr library LINCS L1000 Chem Pert
Set type: genes differentially expressed after treatment with a drug or compound
Resource: https://clue.io/

Up-regulated or higher (83):
UTP14A, ATP2B3, ANGPT2, CTRL, IGF1R, EXOG, HIGD2A, LAP3, ITGA2, BCL7A, CAPN10, CCL17, AKR1B1, SMYD3, AP3D1, FBXL12, AK2, KIF5C, FAM234B, ACO2, PAX4, ASPN, ZXDB, PAX8, PAN2,
HNRNPAB, PLCE1, P2RY13, CDKN2A, APEH, CETN2, FAM149B1, TNFRSF4, OGFRL1, ALG12, COIL, KCTD5, MOG, HDAC6, HAVCR1, FGF5, FGA, NABP1, PKP3, PTPRF, ASMTL, ANKRD10, SIRT3, GABRB3, CDC40,
ZXDC, ZNF821, ZNF148, CEP57, CEP72, ATP2B1, SLC5A6, SMNDC1, PRPF18, CTNNA1, CA5BP1, COQ8A, CA4, PTPN12, PAGR1, HLA-F-AS1, CARMIL1, SH3BP5, ADH5, CEP131, BCLAF1, GTF2E2, ATXN10, AQP1, JPT2,
ATN1, APOE, DTNA, CLN5, CHD8, STUM, ZWINT, AURKA

Down-regulated or lower (44):
ADD3, ADK, ADRB3, B3GALNT1, BCKDHB, CASP10, CDC14B, CENPC, CHIC2, CHN1, CHRNG, COL4A3, COX11, CPOX, CTTN, DAXX, DDX27, DMAC2, DNAJB1, EML3, EPB41L1, EYA2, FAM174B, GAR1, GPAA1,
HFE, IGFBP1, IGFBP2, KXD1, L1CAM, MELK, NFIB, NRG1, PDIA6, PRDX6, PSMD2, RASA1, RETREG2, RFC2, TFDP1, TOR1A, ZNF10, ZZEF1, ZZZ3

Gene set: CPC004 HEPG2 6H-rottlerin-10.0
